CRCGN012_HEPG2_24H:J21
Homo sapiens, Harmonizome dataset Carcinogenome Chemical Perturbation Carcinogenicity Signatures

ethyl 2-{(3z)-6-(ethylamino)-3-[(z)-ethylimino]-2,7-dimethyl-3h-xanthen-9-yl}benzoate hydrochloride 5.11 um perturbation at 24 h in HEPG2 (Carcinogenome)

Set type: small molecule perturbation
Association: gene-small molecule perturbation associations by differential expression of gene following small molecule perturbation
Measurement: gene expression by L1000 assay

Increased expression (662):
CDPF1, INPP1, TXNRD1, FOSL1, TIMP2, IGFBP3, TRIB3, POLD4, LRP10, LCN2, SQSTM1, E2F2, ABHD4, RELB, ZFP36, ARHGEF2, MVP, MTHFD2, DDIT4, CNPY3, CHMP6, IL4R, SHB, KLHL21, MICALL1,
DNAJB2, EIF4EBP1, VAT1, GFOD1, GFPT1, AARS1, EGR1, GTF2E2, STX1A, TIMM9, ASCC3, KIFBP, BZW2, SLC35F2, PTPN12, ADO, MYC, CCDC92, PPP2R5E, CAMTA2, IGF2BP2, CAB39, IER3, CLPX, DSG2,
ANO1, PRAF2, ADGRE5, ATF6, ABL1, CIAO3, TRIM13, TRIB1, ACOT9, ADRB2, TES, LOC128125814, NANOS3, UGDH, SMIM40, BYSL, PPP2R3C, YIPF3, SQOR, IL37, TERF2IP, ST3GAL5, CASC3, ZFP69B, FOXO4,
TOMM34, YARS1, GTPBP2, ZYX, HERPUD1, B3GNT3, PPARD, SARS1, GARS1, NPDC1, EPN2, FPGS, P4HTM, TBPL1, RRS1, BICRAL, NABP1, STAT4, SRC, MAMLD1, H2BC21, PHKA1, DPP4, IKZF1, ATOSB,
NUDT9, P2RY10, RFNG, CD55, PXDC1, UPP1, PDGFA, TFE3, SYNGR3, TP53BP2, UFM1, PRKCQ, ARAP2, NIBAN1, SLC35F6, NPC1, CDKN1B, PCK2, GALR1, LCOR, RAP1GAP, CDK7, RTCA, SNX6, ARHGAP22,
DDX10, PSPC1, GNLY, FBXO7, ALAS1, SOCS2, LIF, ZNF225, NARS1, MYH9, NR1H2, PARP8, ASNS, GID4, DRAP1, HKDC1, PPP2R5A, OPTN, RAB11FIP2, KLRC4-KLRK1, PKN1, PLOD3, DLGAP4, SH3GLB1, XPOT,
STEEP1, CASS4, PTPN22, MAP1LC3B, JOSD1, EXOC6B, FASLG, ZBTB35, FHL2, PHLDA2, EGFR, PYGB, GABRB3, TARS1, TESK1, TAS2R10, TGFB1I1, TMEM156, VSIG2, RIN1, MOSPD1, TAF13, SLC25A13, CCDC68, GRB10,
CA6, CYSLTR1, BPGM, ULK1, MYH4, CEBPB, DRD1, OSGIN2, CSNK1E, ATF4, SIRT2, IPO13, IFNW1, SHC1, JUN, SERPINE1, MPC2, MMAB, CDC42EP1, C6orf89, RAB3B, ABCC3, DUSP3, MAP1S, GLRX,
NT5E, B3GALT4, ZMYM5, ZNF79, VAC14, SNAI1, DYNC1LI2, H2BC17, HABP4, KLRC4, C2CD2L, MEAK7, DCAF4, CYP4F11, PHF20L1, TM4SF20, RBM41, CST7, TPSD1, PSORS1C2, PLK3, VNN1, LAMB4, SH2D2A, SAA2,
AIFM2, HDAC7, GABARAPL1, ATF3, PLSCR2, SPSB1, PLA2G2F, CSGALNACT2, GIPC1, ZNF574, GBA1, PMAIP1, BCAT1, POMZP3, SPATA1, BCL7B, PCDH1, ADAM9, UNC13A, AKAP5, MAPK12, CYLC2, HOXA3, GABRA3, KEAP1,
SPINT1, CEP57, CARD14, GPR171, BRDT, CRYGB, RASA2, RALB, ETV6, PAFAH2, TUBB6, TIMP1, CRISP2, MROH7, IFRD1, ETV7, OR7A10, HS3ST3B1, RBM34, MBNL2, LPAR4, HSPBAP1, ZNF585B, MPPED1, ELL2,
TIGD6, IGF2R, GRIK3, CLEC2D, TRPV6, BEST1, DMTF1, GPC1, ALOXE3, GFI1, ERC2, SEMG2, CCR6, IFNA5, SBDS, DLX6, DNASE2B, MRPS10, AANAT, FAABTP, ZNF81, FABP2, TNFSF12, YIF1B, FAM131B,
ADPRM, CCNJ, AGBL3, MBTD1, LSR, RCBTB2, KRT86, SOX4, LIM2, PFKP, CACNA1C, ABCB9, N4BP3, GABPB1, LARP6, HLA-DMB, PLEKHF1, SKIC3, PTGES, SUPT3H, ASL, PLA2G4C, SCT, ATP8B3, FURIN,
KIF21B, MAP1B, C2CD2, TACR3, ITGB5, YBX3, MC3R, ZPR1, GNAT2, CHRNE, FBXO22, HOMER2, ABCC10, LMX1B, MAFF, IL2RA, NME8, CCDC144A, WBP4, TSBP1, HTR3B, PDE6C, SMR3B, NGB, AXIN1,
ZNF362, SERPINB8, MAGEB3, PSORS1C1, PPIE, ZXDB, GRIK4, IL4, HSD3B2, PIK3CA, MINK1, COL4A4, KLRC1, MAGIX, SERINC1, TAS2R13, GDAP1L1, RPS6KA2, ZNF780B, TJAP1, FAM135A, ELOA2, DUSP5, ACOXL, MUC13,
PORCN, ADAM21, RPE65, IL5, TRIM23, IL11, ITGA1, FEZF2, TPD52L2, OXCT2, SMURF1, KYAT3, LRFN4, KLF13, SPOCK3, GCNT4, STBD1, PTTG2, AIPL1, TNFRSF13B, GDI1, BCL2L13, SEMG1, CHD1, NOL3,
RCBTB1, IL36R, CD8A, KDM5C, POU6F1, ZNHIT6, CBARP, KRT37, PARD6B, ZNF674, CIZ1, FGF12, KLRC3, RO60, OR10H3, SMAD3, TCF15, PDE6H, ELK4, SNAPC2, PIGB, DNM2, GREM1, ANKRD11, ITGB1,
PCNX1, NPHP1, GABRR1, GCM2, PELO, PPP3CC, GFM1, TEAD3, HBS1L, AFDN, DRD3, CTNNAL1, EFCC1, ZNF234, VPS26A, GNAT1, ZNF343, CDH9, TNFAIP8L2-SCNM1, CYP11B1, CHRNB4, PKD2L2, MRPL37, CHD6, BEAN1,
HEBP2, ZNF23, CCDC57, PEDS1, IRAK1, ACTN4, ASCC1, PURG, KIF24, FXYD5, PACC1, ATP6V1H, CRX, MGLL, AGPAT4, RBP3, SLC9A3, IMPG1, SLC25A30, KISS1, TTC22, TSC22D4, TAF4B, NPPA, RAI14,
PRICKLE3, ANXA11, AFAP1, FAM13C, S1PR2, SLC25A31, ATP11B, STON1-GTF2A1L, CCSER2, DGKB, TMC7, ZNF682, HID1, MEF2D, IQSEC2, ARFGEF1, ADGRG1, BPY2B, RB1CC1, NSMF, DDRGK1, KRT81, NYX, ZNF589, HOXB8,
PERP, FOXD3, SLITRK2, FBXO24, CAMKV, ZNF407, P2RX3, DRD4, AVEN, FILIP1L, ZNF80, RUSC2, ONECUT1, ZNF141, HGS, RBCK1, COL4A3, ZNF442, TCP11, KCNQ4, KCNG2, PAPOLB, H2AC7, DHRS3, SMR3A,
CPTP, FOXN1, NRBF2, PSG5, TICAM1, MTMR7, MTNR1B, TMC5, SLC49A3, TM4SF4, PBOV1, ANKS1B, SMG5, TRPM2, TERF1, FGF21, OR1A2, CAMK1G, NPVF, MGAM2, GSC2, NHLH2, KLHL4, PARP11, ST6GALNAC4,
COL19A1, STAP2, PPARGC1B, LGALS13, EXO5, OR3A2, TAF1D, YJU2B, MTRF1, SLC2A4, PAEP, TP53TG5, SHC3, CDK5R1, TCP11L1, USP53, TNR, SNX13, OR2J3, WDR13, ARID5B, MSI1, BUD31, RSF1, SLC35C1,
BECN1, IER2, RFPL1, SLC3A2, EZH1, PAPPA, GPR25, PLAUR, CRYBA1, MLNR, LAIR2, LOC122526780, ITCH, BRSK2, TMEM184B, PRDM14, FAM50A, ZNF586, TMEM50A, PAQR5, CAPN2, IL2, OR10H2, ICAM5, NUP58,
GPATCH8, ATXN3L, FIP1L1, BMP10, MYO3A, MAP4K5, ZNF613, VGLL4, RABGEF1, CHN1, PLP2, TRAPPC14, GAN, AIRIM, DNAJB12, CDH20, DVL1, LPGAT1, WDR44, DDX4, ANXA1, DLGAP1, GFER, LRRTM2, DOCK3,
OR11A1, CSNK1G1, MORC1, TRPV4, ZNF549, RCAN3, CHST3, KCNJ5, CLIP1, NIT1, TNFSF11, FOXG1, PTPRK, PADI4, ATG12, GLRA3, ADAM29, CLIP4, MCF2L2, FBXO28, MYH15, HERC4, NMU, RASAL2, MNT,
KCNV2, FICD, CHRM2, PTCRA, DGKI, IL18RAP, GADD45A, PNKD, ZNF532, IGFBP1, PITPNM3, ALX3

Decreased expression (344):
B4GAT1 LSM6 TCTN1 PGM1 CD320 ALDOC FGFR4 MYBL2 HAT1 STMN1 PGAM4 PCCB CDC20 LDHD TMEM109 GTF2A2 FBXL12 FDFT1 PLEKHJ1 MELK PSRC1 CCNA2 PARP1 HMGCR COG7
NUP85 ISOC1 ZW10 BLCAP HMGA2 CDK1 POLE2 AURKB SOAT2 SUV39H1 PAFAH1B3 PLK1 POLR1A ADI1 TMEM97 RPIA BIRC5 TOP2A CCNB1 ICAM3 MYCBP HMGCS1 HADH ECH1 LBR
PKIG G3BP1 EED TARBP1 CHEK2 HSPB1 MLEC ITGAE PGRMC1 EPB41L2 ST6GALNAC2 DECR1 AKR7A2 HACD3 TRAP1 ASF1B TFDP1 TARBP2 DERA CCNB2 TSPAN4 SNRNP25 HSD17B11 MRPL12 NDUFS3
SCARB1 FEN1 KIFC1 NLRP2B LSM5 LOC124907782 ZNF274 TSPAN3 NT5DC2 PSME2 PIK3R4 SNRPD3 DDB2 MRPL39 SLC37A4 GINS2 DEXI TBC1D10C RFC5 AKAP8 GNAI2 PLA2G15 KIF15 TMEM14A PXMP2
ZDHHC6 UNC119B TK1 EGF HTD2 USP6NL TRIP13 SLC2A6 FANCI MIS18A ARFIP2 CDCA8 SS18L2 CDC45 PRCP NUP107 LRIG1 CEBPA POP5 MRPL17 MSH6 TEDC2 ERBB2 THAP11 BMP4
PSME1 EMC9 STAT1 NIPSNAP1 PAGR1 MRPS7 S100A4 TRIL NCAPD2 CDK4 UBE2NL TMCO1 ORC6 DSCC1 RAD54L IDI1 NDUFA1 KIF4A NUP62 CENPX PIGF OAZ2 LRPAP1 UNC119 NDUFB3
LUM COPS7A NCAPH TSPAN6 P4HA2 HSPA1A UBE2C PSMG1 GAMT FANCG OXA1L PCBD1 MRPL35 MRPL16 DLGAP5 CENPS-CORT UQCR10 PRMT1 STUB1 SALL2 SLC25A14 SRSF3 RBM14-RBM4 SDHB COL3A1
HNRNPM XPO1 HMOX1 MDH1 DNAJA3 GAA MCM10 PPIC LMNB1 NAP1L4 MGST2 SH3D19 MAP4K4 SOSTDC1 CRTAP KDELR2 SLC25A1 UQCRC2 POLR2L C2CD5 QTRT1 ENY2 PTGER4 UBE2N S100A9
NFKBIA CDC6 CENPA NNT ANAPC15 LSM3 CRYZ HIRA MSH2 MSMO1 PCOLCE CXCL14 GDPD5 SLC25A10 TRAPPC3 CRELD2 CCDC47 TMEM177 FABP5 CETN3 SLC61A1 POLD1 COG4 SPPL2A FASTKD5
GYS1 STIMATE PSMD6 MYH10 CDCA3 PPIF UNG MX2 B3GNT2 KIF18B UXT DUT DAG1 VAV3 LAGE3 CENPM RMI1 MAD2L1 ELP5 SLC5A6 TMEM9B BEX3 UBE3C TSEN2 PRPF31
EMP2 SHQ1 GJA1 RALY KDM3A GPC3 CCNE1 YKT6 DBI DPM1 ERCC6L POLK POLR2I NCAPG2 SSBP2 ADGRA3 SKIC8 POLA2 MRPL11 NGRN THADA SACM1L CDC25A RPUSD2 OIP5
MAGEH1 TCEAL9 PMPCA LMAN2L UBL5 PIP4K2B ATP5MC3 SMARCD2 DENND2D SNX1 IDH2 VEGFD GPHN TAF15 STIL AURKA FUS NASP PPFIA3 MFAP1 ELAVL1 HNRNPA2B1 IGSF3 POLR2G TMEM243
SLC27A5 FZD7 BBS1 GLT8D2 FIRRM MFAP3 WASF3 PROS1 SERPINF1 SPDL1 HMMR KIF11 GINS1 CD36 GLT8D1 MRPL19 TMX1 SORD TEAD1 TLCD3A ALG6 PRR7 ECHDC2 GATD3 STAMBP
HMG20A CETN2 PRPF19 PPP1CC ISOC2 PDLIM2 CD58 WDR77 PBK POLA1 GSTA4 ANP32A TTC31 CBR1 ANKRD46 NEK4 TM2D3 MXRA5 CCS
